Organism: Homo sapiens
Source: Enrichr library L1000 Kinase and GPCR Perturbations
Set type: genes differentially expressed after knockdown, knockout, mutation or overexpression of the named gene
Resource: https://clue.io/

Up-regulated or higher (300):
ABCB6, ABCC6, ABI3BP, ACLY, ACR, ACTR5, ADAM5, ADCY1, ADI1, ALPI, AMOT, ANGEL2, ANK1, ARHGAP28, ARL4D, ARMC9, ARSD, ASMTL-AS1, ATF5, ATP10A, ATP2B3, B4GALT7, BDH1, BRD1, BTN2A3P,
C14orf93, C3orf36, CAT, CBFA2T2, CCDC7, CCP110, CCR2, CD40LG, CD5, CD6, CDC14A, CDK10, CDK19, CDKL1, CEP162, CEP41, CEP70, CFAP74, CFB, CHMP6, CHRNA2, CHRND, CLBA1, CNGA1, COL8A1,
COQ7, COX10, CPLANE1, CRYGD, CTLA4, CUTA, CYLD, CYP2A7P1, DAPK2, DCAF11, DHRS12, DIAPH2-AS1, DNAAF1, DNAJC16, DNAL4, DNM1L, DOCK1, DPYSL4, DUS4L, ECH1, EEF1A1, ERBB2, ERBB3, ERGIC3, ETNK2,
F2RL2, FAM224A, FAM50B, FBXL2, FEV, FGD1, FGFR2, FMO6P, FNBP1L, FOXH1, FOXN3-AS2, FSCN2, GABARAPL3, GABRA3, GAD2, GALT, GCNT4, GDAP1L1, GDF5, GPATCH8, GPR162, GPR45, GRM5, H2BC15, H4C2,
H4C6, H6PD, HARS2, HERC2P3, HFE, HIC1, HRH2, HRH3, HTR1E, HTRA1, HYDIN, ID2B, IDUA, IFNA6, IFT122, IHH, IL21, IL22RA1, ING4, IQCC, KCNE2, KCNIP2, KCNK15, KCNQ3, KIAA0509,
KLHDC2, KRT83, KRTAP2-4, KRTAP4-7, KSR1, L3MBTL1, LATS1, LMX1B, LOC100505870, LOC100507164, LOC100507284, LOC157627, LOC51145, LRCH1, LYRM9, MAGEC3, MAPK11, MAT2B, MC5R, MCF2, MED14, MEGF6, MEP1B, MIA2, MIP,
MKRN3, MMP24, MOK, MRM1, MTF2, MTNR1A, NENF, NEUROD4, NPDC1, NPVF, NR0B2, NR2C1, NSUN7, OCEL1, OCRL, OR1D2, OR1E1, OR1G1, OR2H1, OR2H2, OR2S2, OR3A2, OR5I1, PALB2, PATJ,
PCDHA2, PDCD2, PDCD4, PEAK1, PECR, PGRMC2, PHOX2A, PIK3C2B, PIK3C3, PLA2R1, PLSCR3, PMS2P4, PPP4R3B, PRDX2, PREX2, PRKCQ, PRR15L, PRR3, PSORS1C1, PTGER3, PVT1, RAB33B, RALGAPB, RALGPS1, RAP1GAP,
RBKS, REG1CP, RFX3, RND2, RNF8, RPL13A, RPL23A, RPL24, RPL27, RPL37, RPL41, RPL7A, RPL9, RPS10, RPS13, RPS18, RPS19, RPS24, RPS29, RPS3, RPS3A, RPS4X, RPS6, RPS6KA6, RPS7,
RPS8, S100G, SAYSD1, SCAPER, SCCPDH, SCNN1D, SEMA4G, SEMA7A, SIRT5, SLC18A1, SLC19A4P, SLC25A10, SLC35E2B, SLC35H1, SLC5A5, SLC6A2, SLC7A10, SLC9A3, SLIT3, SNX13, SP4, SPAG11A, SPAM1, SPATA6L, SPG7,
SPR, TAAR3P, TAF1, TAS2R16, TAS2R4, TAS2R7, TBC1D22A, TBC1D22B, TBX1, TBX6, TFAP4, THNSL1, TIA1, TLE1, TMEM134, TMEM39A, TPT1, TRMO, TSC22D3, TSPOAP1, TSPY1, TTC12, TTC21B, TUBA8, UCP1,
UFC1, UNC93A, VPS53, ZFP2, ZFP64, ZIC4, ZIM2, ZKSCAN3, ZMYND8, ZNF135, ZNF142, ZNF208, ZNF214, ZNF287, ZNF3, ZNF391, ZNF507, ZNF613, ZNF688, ZNF764, ZSCAN2, ZSCAN26, ZSCAN9, ZSWIM1, ZXDB

Down-regulated or lower (300):
GNAT1 CCL16 HTR1A CYSLTR1 RGS6 MCM3AP SLC49A3 LOC100287483 ARHGAP26 FAM153A CBX2 ADRB1 STYK1 MTMR10 UBN1 TNFRSF21 ADAM30 CRK IL9 TBR1 POLR2I KHSRP PCSK6 PPP1R12B CRYBA1
BUB1 ART1 LILRP2 AEN KMT2D RPS12 SSTR5 DHX38 TSPAN2 ELOA2 LGALS4 KCNC4 KCNK7 ADCYAP1R1 ABCB11 VPS50 CENPA KCNH1 NPC1 MAP2K5 LINC00474 KRT38 PHLDA2 RTEL1 GHSR
CCNB2 LY6G5C ELL PAPOLA LBX1 CLN8 ESS2 KXD1 KANK2 MEIS2 ATXN3 PRKAA2 TIMELESS NR6A1 PRDM11 FRAS1 PRO2964 FAM182B ADAM11 KCNJ14 BAG3 ZBTB7C CMKLR1 FBXL18 SLCO5A1
AURKA CRYBA4 NPY5R CHAF1A GJA9 HS3ST3B1 GPX5 BRF1 MTO1 CCDC85C H2AX CDCA3 ZW10 NFKB2 LRP10 MOSPD2 TNIP2 WRAP53 COQ8B JAK3 GPATCH4 ACTB DSCR4 ANKS1B SLC28A2
F2RL3 FABP5 KLHL25 EPM2A AAAS MARS1 RPLP0 SLC25A30 VSX1 RPS6KA1 FEZ2 CHRNB3 ARHGEF1 ITGB5 RPL19 TACR3 GHRHR KIR2DL1 NPFF SCN11A SMAD5-AS1 SMG7-AS1 MLL4 RND3 CCDC70
MERTK TRIP11 CDH7 AKAP8L KIF2C JMJD6 NPHP1 LGALS8 BIRC5 RAD51 LDLR VN1R1 NOC2L PDE12 MCPH1 ZNF471 GLP2R BAZ2A PPP1R12A SLC4A1AP SBSPON MYO7B FLJ11292 CDCA8 TOP3A
ADRA1A VCPIP1 GAPDH PIN1P1 CABP2 CDKN2D ZNF41 FAM106A DDAH1 GRIK3 ZNF839 SOX30 AIRE BTNL2 IL23A CCDC57 CHRNA6 IER3 DLG2 CFL1 GRM2 PSIP1 KLHL20 ZFY AP2A2
HOXD9 ING2 PARP1 APOL5 TRIM46 ZC3H15 SRRT EGR4 CDON OR3A1 RFC1 GABRG2 TACC1 HNRNPA3P1 ZNF280A SMARCA2 RGS12 CCT8 PRAMEF12 RPS15 PDPK1 MCM3 CCDC88C PPP2R5E ERC1
CDC45 PAICS KCND3 ASIC3 SNTB2 MAGOH2P ZFR2 SDC1 ZNF592 KCND1 TSSK2 LINC01711 HEXA-AS1 EBNA1BP2 YRDC ELSPBP1 ADRA1B OXCT2 KCNJ10 RSPH6A SEMA6D U2AF2 VIPR2 DENND4A ARMC7
P2RX2 NUDT7 RPE65 POPDC2 PDE6A ENTPD2 AARS1 TFDP3 KCNB2 PPP5C BMP3 YY2 GPR31 CPNE6 ARAF WDFY3 CRB1 TEC RGSL1 NPAP1 XPO4 RECQL5 MADD KTN1 OPRL1
IL1RAPL1 DCAF15 CXXC1 AOC2 GCM1 FAABTP RBFA PPARD NPAS3 MBNL2 MMP27 ZC3H7B HOXD13 TRMT44 CTAGE11P INPP1 POFUT2 AFF2 YY1 LHCGR GNAT3 ANGPT4 RPUSD2 RPL30 ARHGAP1
CABP5 ASB7 C14ORF56 S100A5 MYEF2 IL3 SLC13A2 CCT8L2 MAPK8IP3 APBA3 FOXE3 MAPK8IP1 IFNA10 KLHL26 TULP2 DNAJC28 FSTL4 SLITRK2 CACTIN HLA-DRB4 GLRA1 RXFP3 PSMC1 GDNF FOSL1

Gene list: MAPK1 knockdown 96h HT29
